# VEGF

Organism: Homo sapiens
Source: PROGENy, top 500 responsive genes
Method: consensus signature learned from many pathway perturbation experiments; genes are ordered by significance

Genes that rise when the pathway is active (240):
- KCNK10: weight 2.88
- CYTL1: weight 3.48
- EPN2: weight 10.77
- TMCC3: weight 7.27
- CDC37L1: weight 3.30
- CCM2: weight 4.27
- ZNF597: weight 3.02
- CRYM: weight 3.46
- P2RY14: weight 2.83
- ZNF347 (zinc finger protein 347): weight 3.03
- CD93: weight 3.08
- AHRR: weight 18.50
- RGL1: weight 9.31
- SENP5: weight 1.87
- ZNF200: weight 3.50
- NKD2: weight 3.90
- BCAR3: weight 5.83
- LMO2: weight 3.65
- PLAA: weight 2.30
- RUBCNL: weight 3.14
- DGKE: weight 1.55
- ALKBH1: weight 1.76
- SAP30BP: weight 1.75
- NPTX1: weight 2.38
- IL21R: weight 2.54
- ZNF202: weight 2.31
- ASTE1: weight 2.65
- GPR68 (G protein-coupled receptor 68): weight 2.16
- BAALC: weight 2.14
- MFSD8: weight 3.21
- SAMSN1 (SAM domain, SH3 domain and nuclear localization signals 1): weight 3.28
- CA13: weight 11.48
- NCBP3: weight 2.96
- MAD2L1BP: weight 2.06
- LPCAT1: weight 4.39
- LCN10: weight 1.48
- KIFBP: weight 3.34
- ZNF572: weight 3.08
- PPP2CB: weight 1.55
- TKTL1 (transketolase like 1): weight 1.50
- LINS1: weight 2.00
- SFMBT1: weight 1.72
- MSANTD2: weight 2.73
- CYSLTR1: weight 2.35
- TRAF3 (TNF receptor associated factor 3): weight 2.78
- ERMN: weight 2.85
- SRFBP1: weight 4.10
- IRX1: weight 2.32
- ACP5: weight 3.96
- SLC23A3: weight 1.69
- E2F6: weight 3.07
- PARP15: weight 1.58
- ZNF234: weight 1.83
- ZNF594: weight 2.19
- DOK5 (docking protein 5): weight 2.21
- TMEM273: weight 1.76
- LRRC2: weight 2.51
- PPP1R16B (protein phosphatase 1 regulatory subunit 16B): weight 1.66
- TMEM121B: weight 1.94
- ITPRIPL2: weight 2.97
- ZSCAN22: weight 1.54
- NCF4: weight 1.81
- INPP5A: weight 3.13
- ST8SIA5: weight 1.49
- CADPS: weight 1.48
- YAE1: weight 4.00
- TNFSF11: weight 2.33
- ACSL4 (acyl-CoA synthetase long chain family member 4): weight 2.95
- PDCD10: weight 2.07
- TP53RK: weight 3.02
- GNA12: weight 2.30
- KCNK12: weight 1.52
- MICAL2: weight 2.93
- ZSWIM3: weight 2.57
- OBI1: weight 2.08
- CLEC5A: weight 2.69
- CDK12: weight 1.27
- PARVB: weight 1.78
- ZNF547 (zinc finger protein 547): weight 1.80
- ZNF786: weight 2.92
- AP1G1: weight 1.71
- REN: weight 2.89
- GOSR2: weight 1.17
- ZNF322: weight 2.51
- C17orf67: weight 2.22
- GPAT3: weight 8.76
- NDUFA12: weight 3.06
- CWC22: weight 2.83
- IL18RAP: weight 1.74
- RRP7BP: weight 9.75
- RGMB (repulsive guidance molecule BMP co-receptor b): weight 3.14
- AGO2: weight 4.30
- DNAJC24: weight 1.60
- MED18: weight 1.99
- ZNF526: weight 1.80
- ZNF267: weight 3.52
- ZNF830: weight 1.72
- MYB: weight 2.53
- KPNA1: weight 1.76
- GZMB: weight 3.78
- AGPAT4-IT1: weight 1.84
- CTTNBP2NL: weight 3.34
- BCDIN3D: weight 3.38
- THBD: weight 4.71
- CCR6: weight 1.63
- ZNF2: weight 2.16
- RAB14: weight 1.51
- HAS2: weight 4.30
- MFHAS1: weight 3.03
- TARS1: weight 2.52
- VGF (VGF nerve growth factor inducible): weight 2.95
- CARD10 (caspase recruitment domain family member 10): weight 1.52
- CRYGS: weight 2.04
- IKBKB: weight 1.73
- SLC22A4 (solute carrier family 22 member 4): weight 3.24
- RALA: weight 2.85
- WDR89 (WD repeat domain 89): weight 2.38
- RYBP: weight 2.72
- MFAP1: weight 1.98
- LRRC8C: weight 2.69
- TNFRSF11A: weight 2.81
- UTP25: weight 2.48
- ASB1: weight 1.37
- CISH: weight 2.79
- ZNF225: weight 2.03
- RPP38: weight 1.77
- ZNF584: weight 1.96
- TVP23B: weight 2.44
- BLZF1 (basic leucine zipper nuclear factor 1): weight 1.90
- PLEKHG1: weight 3.64
- CGRRF1: weight 1.80
- TMEM39A: weight 1.56
- LCN6: weight 1.11
- SOCS2: weight 2.95
- ENTPD1: weight 1.74
- FOXF1: weight 2.10
- LRRC8B (leucine rich repeat containing 8 VRAC subunit B): weight 1.74
- TBP: weight 1.81
- KLHDC4: weight 1.08
- IL4R: weight 3.67
- MFAP3: weight 1.83
- ANAPC10: weight 1.89
- PABIR1: weight 1.83
- FGF5 (fibroblast growth factor 5): weight 2.72
- CASP3: weight 2.50
- TRBV27: weight 1.29
- SEC62: weight 2.11
- ZNF140: weight 2.45
- ZBTB9: weight 2.45
- LYSMD3: weight 4.08
- CAPN2 (calpain 2): weight 2.14
- CCDC93: weight 1.63
- TFIP11: weight 1.12
- PITPNA: weight 1.68
- CHD7: weight 1.53
- TTC9C: weight 2.14
- C2orf42: weight 2.15
- FOXL1 (forkhead box L1): weight 1.35
- DOCK4: weight 2.80
- ZFP82: weight 2.00
- PELO: weight 1.16
- GZMH: weight 1.51
- RFX8: weight 8.19
- TNFRSF18: weight 3.03
- VIRMA: weight 1.57
- ACVR2A: weight 2.59
- ARSG: weight 4.22
- LCMT2: weight 1.38
- ACTBL2 (actin beta like 2): weight 10.85
- CASP8AP2: weight 2.30
- ALOX5AP: weight 3.24
- RIC8A: weight 5.17
- GTF2E1 (general transcription factor IIE subunit 1): weight 2.29
- DDHD1: weight 2.00
- FADD: weight 2.72
- PTRH2: weight 2.41
- RNF25: weight 1.65
- TGDS: weight 2.10
- AFG2B: weight 1.46
- KIN (Kin17 DNA and RNA binding protein): weight 1.26
- PDE9A: weight 1.52
- TPBG: weight 3.33
- RUNX1: weight 9.79
- HCCS: weight 2.15
- ZNF516: weight 2.69
- ZNF513: weight 2.01
- MTERF3: weight 2.66
- ITGAL: weight 1.72
- HSP90AA2P: weight 10.06
- PUS3: weight 1.82
- ITPRID2: weight 2.33
- GPRIN3: weight 2.60
- TBC1D23: weight 2.76
- LEMD3: weight 2.04
- UBE2Q1: weight 1.46
- AKAP11: weight 1.61
- PLOD3: weight 1.71
- ZNF788P: weight 2.26
- IL1R1: weight 2.48
- ZC3HC1: weight 1.84
- GPR82: weight 2.94
- ZNF649: weight 1.87
- FBXO30: weight 2.82
- WDCP: weight 1.79
- RNFT1: weight 2.16
- ABRAXAS2: weight 1.89
- BET1: weight 2.31
- GPN2: weight 1.24
- NHLRC2: weight 1.42
- NABP1: weight 3.27
- ARCN1: weight 1.63
- MCTP2: weight 1.82
- CRK (CRK proto-oncogene, adaptor protein): weight 1.85
- SLC16A6: weight 4.49
- GSPT2: weight 2.07
- ZNF137P: weight 2.26
- YES1: weight 1.21
- PDXP: weight 4.77
- FAM199X: weight 1.33
- ANKRD40: weight 0.92
- BDP1: weight 1.63
- MED28: weight 1.14
- CDK17: weight 2.47
- ARL11: weight 1.40
- TRMT13: weight 2.29
- BANP: weight 1.71
- MED17: weight 1.49
- DOCK10: weight 2.18
- UCK2 (uridine-cytidine kinase 2): weight 17.27
- LPIN1: weight 3.06
- CCDC127: weight 1.89
- TXNDC9: weight 1.86
- JAML: weight 3.45
- ESF1: weight 2.55
- PHAX: weight 1.88
- KBTBD8: weight 3.54
- NKIRAS1: weight 2.42
- CD109: weight 3.17
- ZNF583: weight 1.19
- MAN2A1: weight 2.38

Genes that fall when the pathway is active (260):
- CRACD: weight -4.87
- VWA8: weight -3.61
- NLGN1: weight -5.62
- NRG3: weight -5.82
- HTR1F: weight -2.24
- EPHA3 (EPH receptor A3): weight -4.43
- ZNF257: weight -4.56
- JCHAIN: weight -3.35
- PHACTR3: weight -9.25
- HACD4: weight -3.76
- VPREB3: weight -3.39
- NCKAP5: weight -8.07
- NID2: weight -4.92
- SCML4: weight -1.88
- XKR4: weight -3.63
- CPA6: weight -2.56
- PKHD1L1: weight -2.11
- ART4: weight -2.06
- VASH2: weight -3.04
- SPINK2: weight -1.89
- MYO3A: weight -1.95
- VPREB1: weight -3.18
- UNC5D: weight -2.54
- IGLL1: weight -3.38
- SMAD1: weight -3.80
- RORB: weight -2.77
- CCDC81: weight -2.30
- IRAG2: weight -3.31
- CD72: weight -2.72
- SRGAP2: weight -4.34
- PIEZO2: weight -1.89
- BEND4: weight -2.47
- GP5: weight -1.59
- ALDH1A1: weight -6.40
- SPAG6: weight -1.57
- NUDT19: weight -9.11
- ANKS1B: weight -2.58
- ZNF669: weight -2.19
- IMMP2L: weight -2.01
- C1QTNF4: weight -1.86
- PTCH1: weight -2.78
- ADGRD1: weight -3.69
- LINC01558: weight -1.21
- IKZF3: weight -1.61
- HMHB1 (histocompatibility minor HB-1): weight -1.71
- MZB1: weight -1.70
- CNR1: weight -1.46
- DCHS2: weight -1.73
- TTC28: weight -2.07
- XK: weight -4.12
- WNT16: weight -2.04
- ZNF415 (zinc finger protein 415): weight -2.78
- SMCO3: weight -2.10
- CAMK4: weight -2.55
- ARL9: weight -2.32
- FAT1: weight -5.11
- CPVL: weight -4.04
- MYEF2: weight -2.37
- CSMD1: weight -1.35
- TMSB15B: weight -2.22
- LIPC: weight -2.31
- HOXD10: weight -1.83
- CCDC141: weight -1.59
- KIF26A: weight -2.11
- ANXA5: weight -5.27
- TRPC6: weight -2.13
- SLC38A4: weight -2.23
- SLFN13: weight -3.53
- GRIP1: weight -1.62
- SST: weight -1.22
- CAPSL: weight -2.50
- SLC25A43: weight -4.36
- TBX1: weight -1.00
- HECW1: weight -1.35
- MYOM2: weight -2.01
- EID3: weight -4.18
- STK33: weight -1.67
- APBA1: weight -1.43
- SCAI (suppressor of cancer cell invasion): weight -2.28
- TBX18 (T-box transcription factor 18): weight -1.60
- CRISPLD1: weight -6.04
- PLA2G1B: weight -1.19
- AASS: weight -2.77
- HDAC9: weight -2.36
- CATSPERE: weight -1.40
- TMEM150C: weight -3.38
- DPY19L2: weight -2.03
- MLIP: weight -3.57
- LDLRAP1: weight -2.57
- ZNF112: weight -3.28
- CD84: weight -1.32
- RLN2: weight -2.43
- FGF9: weight -2.29
- FHOD3: weight -3.36
- CFAP20DC: weight -2.99
- PCDH9: weight -2.91
- APBB3: weight -10.32
- FBXO25: weight -3.43
- PGM5: weight -1.27
- SNX22: weight -1.22
- ZAP70: weight -1.11
- BCHE: weight -3.25
- SNX10: weight -4.04
- ADD2: weight -1.20
- TRIL: weight -1.74
- KCNK17: weight -1.43
- PPP1R14A: weight -2.79
- IGHM: weight -1.11
- RUNX1T1: weight -1.27
- PRSS12 (serine protease 12): weight -2.96
- FBN2: weight -2.68
- HNRNPLL: weight -2.19
- KIF26B: weight -1.25
- CCBE1: weight -2.58
- SLC35E2A: weight -15.73
- JAKMIP1: weight -1.56
- TAFA5: weight -2.34
- CLEC11A: weight -2.19
- FLT3: weight -2.53
- AOX1 (aldehyde oxidase 1): weight -3.02
- SNX29: weight -1.89
- PPM1E: weight -1.79
- ATG10: weight -1.46
- CDY1B: weight -1.18
- PEX2: weight -1.97
- RPS27: weight -2.01
- NLGN4Y: weight -1.38
- ARHGAP28: weight -2.05
- FAM117B: weight -2.94
- PDXDC1: weight -1.09
- ACY3: weight -1.20
- ICA1L: weight -1.21
- PLXNA4: weight -1.21
- ODAD2: weight -0.88
- EBF3: weight -2.21
- ZNF135: weight -1.00
- C1QTNF3: weight -1.24
- PCNX2: weight -1.20
- GGTA1: weight -1.53
- TLR10: weight -1.36
- CHST6: weight -3.40
- FAM30A: weight -1.18
- BABAM2: weight -1.85
- FCRL5: weight -1.26
- SORBS2: weight -1.74
- CRIP1 (cysteine rich protein 1): weight -2.90
- ADAMTS18: weight -1.11
- RETN: weight -1.21
- FAM162B: weight -1.25
- KALRN: weight -0.70
- SIT1: weight -1.40
- SLC25A27: weight -1.80
- RASGEF1B: weight -4.16
- ULK2: weight -1.92
- ESX1: weight -1.08
- ANKDD1B: weight -4.10
- WASF1: weight -2.23
- RNF139: weight -1.92
- ARMH4: weight -1.56
- CACNB2: weight -1.20
- AR: weight -1.45
- RSPH4A (radial spoke head component 4A): weight -1.33
- ATXN7L1: weight -1.43
- CCDC26: weight -2.41
- ZPBP: weight -0.90
- AK5: weight -2.64
- KAT6B: weight -1.70
- SVEP1 (sushi, von Willebrand factor type A, EGF and pentraxin domain containing 1): weight -1.03
- RGS2: weight -7.80
- TMEM9: weight -2.23
- TRO: weight -0.99
- ITGA8 (integrin subunit alpha 8): weight -1.29
- PDE1A: weight -1.29
- GPR63: weight -1.50
- EFHC2: weight -1.16
- ROBO1: weight -4.52
- ITGA1: weight -2.06
- C12orf56: weight -2.56
- RASSF10: weight -2.89
- COL8A2: weight -1.63
- PRKCZ: weight -2.99
- ZNF711: weight -2.04
- DPT: weight -0.99
- ACTR3C: weight -1.82
- NPPC: weight -1.31
- WDR49: weight -1.29
- ZBTB16: weight -2.37
- TTBK2: weight -1.48
- EPB41L5: weight -1.42
- RIMS1: weight -1.10
- TCF12: weight -1.39
- ADRB1: weight -1.45
- CDKN1C: weight -2.81
- LMO3 (LIM domain only 3): weight -1.40
- RNF103: weight -2.02
- PDCD4: weight -3.22
- MAF: weight -2.62
- MREG (melanoregulin): weight -2.98
- PCCA: weight -1.06
- RAB11FIP1: weight -2.72
- ZNF394 (zinc finger protein 394): weight -1.81
- ARHGEF18: weight -2.22
- C8orf82: weight -3.05
- GNLY: weight -1.07
- CD1E: weight -1.19
- BST1: weight -1.66
- CD1D: weight -2.63
- FMNL2: weight -2.25
- TBC1D5: weight -1.83
- MAGEF1: weight -2.02
- TRIM72: weight -1.23
- ZNF827: weight -2.58
- FAM24B: weight -2.34
- TBX5 (T-box transcription factor 5): weight -0.69
- ASXL1 (ASXL transcriptional regulator 1): weight -1.31
- EYA4: weight -1.44
- NELL2: weight -1.84
- ADAM33: weight -0.97
- POLL: weight -1.30
- STRBP (spermatid perinuclear RNA binding protein): weight -1.91
- GUCY1A1: weight -1.80
- SYNPO2L: weight -2.98
- GSC: weight -1.36
- RBFOX2 (RNA binding fox-1 homolog 2): weight -1.10
- ZNF280D: weight -8.12
- GPRASP3: weight -1.67
- NRXN2: weight -1.01
- TPK1: weight -1.83
- SEMA3G: weight -2.17
- MTX2: weight -1.78
- CNTNAP3: weight -2.12
- C4orf36: weight -1.40
- LINC01600: weight -1.05
- TCL1A (TCL1 family AKT coactivator A): weight -1.00
- HSD3B2: weight -0.87
- NME5: weight -1.98
- FAM110C: weight -4.87
- TSPAN2: weight -2.68
- COX7A1: weight -1.02
- ITGA9: weight -1.52
- FGF13: weight -2.81
- KLHL1: weight -0.94
- CBX4: weight -2.38
- CUL9: weight -0.98
- ELL3: weight -1.74
- IMPG1 (interphotoreceptor matrix proteoglycan 1): weight -0.75
- ILDR2: weight -1.45
- SERHL2: weight -0.96
- DTNB: weight -0.78
- BLK: weight -0.77
- TSPAN32: weight -1.11
- RCAN3: weight -1.71
- SPATA31H1: weight -1.26
- MTX3: weight -1.92
- NPW: weight -1.46
- XCL1 (X-C motif chemokine ligand 1): weight -1.08
- ZNF214: weight -0.87
- SEPTIN1: weight -1.45
- BLNK: weight -3.18
- INSR: weight -1.51
